Cell-essential genes in KMRC-20
Homo sapiens, BioGRID ORCS

To identify gene hits at an FDR < 0.05, ORCS estimated FDRs for the CERES Avana dataset using customized gold-standard positive and negative sets of genes. The custom positive set included genes essential in at least 90% of cell lines in both the CERES Avana dataset (PMID:29083409) and the 10 lines included in Bertomeu et al. (PMID:29038160). The custom negative set included genes essential in zero cell lines from one of the two datasets and in <=10% of the other dataset.

Cells: KMRC-20 (Renal Cancer Cell Line)
Setup: Timecourse, 21 Days
Phenotype: cell proliferation
Library: Avana (CRISPRn, knockout, Cas9)
Format: Pool, negative selection
Genes scored: 17670
Analysis: CERES
Hit criterion: Score.2 (FDR) < 0.05
Study: Meyers RM (2017), PMID 29083409

Hits (1901):
PSMA1, SNRPD1, PSMA6, SARS1, EIF2S1, PSMB3, YRDC, NCBP2, CCT3, SMU1, KIF11, PSMD7, PSMA3, POLR2A, WEE1, DYNLRB1, UTP4, POLR2L, PSMD14, YARS1, FARSB, KIF18A, AIRIM, SNRPF, SNRNP200,
WDR82, CDC45, DPAGT1, PRPF19, PDRG1, MAK16, DTYMK, CDK7, CHAF1B, PHF5A, PAFAH1B1, CDC16, POLR3A, NEDD1, PSMA2, RAN, SF3A1, GINS2, EEF2, TARS1, SNRPB, RPL12, RUVBL1, SOD1, RPS11,
PWP2, INTS11, COPB2, SF1, RPL23, AURKB, NEDD8, POLR2E, CDC123, RPL37, SNU13, NUDT21, TUBB, PSMB5, LUC7L3, XAB2, WDR18, PELP1, SBDS, TRMT112, PRPF8, TIMM10, RBM22, ETF1, WDR12,
PPWD1, KPNB1, RPL10A, RRM2, MASTL, CDC23, POLR1C, POLR3H, PSMA5, COPA, POLD3, PPP4C, ANAPC11, DONSON, SPOUT1, TRNT1, DTL, GGPS1, VCP, EIF4A1, RPL7, RPA1, RCC1, BUB3, RBM14,
SFPQ, RPS29, ATP1A1, ATP6V0C, RFC3, SS18L2, RPL18, CHEK1, RABGGTB, POLE, XPO1, SNRPE, LTO1, POLR2I, LRR1, PCBP2, PSMA4, UBL5, CIAO1, RPS13, ARL2, CCT4, POLR1B, PUF60, RNGTT,
DBR1, RPS20, WDR43, CLNS1A, POLE2, SF3A2, TINF2, SEC13, DDX49, RSL24D1, U2AF1, TOP3A, SPC24, GRB2, CPSF1, RPS16, PLK1, NOP58, SNAPC1, TIMELESS, DDB1, DDX56, RRM1, EIF3I, METTL16,
ATP6V1B2, UBTF, RPL14, MTREX, LSM2, SDE2, RPL3, GUK1, UTP15, NARS1, PRC1, RPL4, ISCU, TXNL4A, DHX37, SNW1, OSGEP, RPL11, RPL8, TBC1D3C, RUVBL2, ATP2A2, ESPL1, SRP54, NOP2,
PCNA, PRMT1, AARS1, RPLP2, SF3B4, ATP6V1F, DDX54, SGO1, NAA50, U2AF2, COPG1, SRSF2, PSMG4, EIF3G, SAE1, RACK1, RABGGTA, EIF3A, TBL3, RPS6, CDC27, PSMB4, KARS1, CARS1, GTPBP4,
CENPN, ALG11, EIF3B, COPS3, PRPF31, ZPR1, URB1, WDR77, COPB1, BIRC5, LYRM4, RPL27, DNAJC17, PRPF38A, RAE1, MED8, DDX55, INTS9, NOL10, SEC61A1, MYC, EIF5, POLR3B, PRELID1, SUPT6H,
CTCF, NFS1, WDR5, CENATAC, PSMD6, CDC5L, COPS5, NCBP1, RPP21, RPL32, FAU, TUBG1, MMS22L, SYS1, MTBP, SNRPD2, CRNKL1, TRAPPC1, PPP2R1A, RRP12, BRF2, CHAF1A, HAUS1, PFDN2, ECD,
SRSF7, CWC22, GPN1, ACTL6A, TONSL, RPL24, POLR1A, TUT1, FCF1, TSR1, CDCA8, QARS1, GINS1, UBE2I, ECT2, ACTR1A, DDX10, ATP6V1A, POLR3K, HAUS5, POLR2B, TCP1, PCBP1, CDIPT, ELL,
RPE, THAP1, DNM2, TTC27, PSMC3, ATP6V1G1, ANKLE2, VPS25, CDK1, NCAPG, CCT2, ABCE1, PES1, HSPA9, NSF, CTDP1, ERH, SRBD1, RPA3, ISY1, SF3B3, RPS9, ARCN1, SNRPA1, USPL1,
RPS15A, NHLRC2, ZMAT2, DUT, BUD31, SRSF3, HMGCS1, RRP1, DYNC1H1, RBM25, HNRNPK, NRDE2, DAD1, CPSF4, NACA, DPH3, PRELID3B, WDR74, YJU2, TRAPPC3, DCTN5, RPL9, CSE1L, CRCP, NOP16,
RPL19, TUBGCP2, SCAP, RPL31, PGD, RFC2, TRIAP1, SNRNP35, NIP7, ARIH1, CDK9, LSM7, DHX15, ILF3, HARS1, NUF2, GPN2, PSMB2, RPL37A, CLP1, MCM2, NIFK, SNAPC2, FBL, NELFB,
PSMA7, SSU72, GAPDH, SON, SEH1L, MED11, GTF2B, USP36, PHB2, XRN2, SACM1L, POLD1, PRPF6, WDHD1, EXOSC8, RPL5, MCM4, NUTF2, GTF2A2, GSPT1, CHMP6, TUBA1C, RPL18A, NDOR1, MED30,
SF3B5, PMPCA, MTOR, TRAPPC4, SUPT16H, CCT8, CKAP5, DHX8, IMP4, CIAO2B, SMC2, PHB1, RPL17, NDC80, ANAPC4, RPS28, EIF1AD, COPS4, ARMC7, PSMD4, CFLAR, DDX41, RAD21, CDC20, EIF3CL,
WDR55, ANAPC2, MED4, GEMIN5, POLR2G, MIS18A, RPS18, DYNC1I2, MCM5, MCM6, PPP1R8, BRIX1, RPL13, RSL1D1, PSMC5, UBE2M, TXN, KIF18B, ORC6, SEPHS2, COPE, WDR7, RPAIN, WDR73, CIAO3,
NPLOC4, GINS4, GET1, POP5, EIF4A3, RPP25L, RBBP5, ALDOA, IMP3, RPL7A, PSMD13, DDX47, UBA2, PPP1R12A, CHD4, TOP2A, PSMD3, RPS25, TRPM7, INTS4, RBBP6, INTS3, COPS6, SNRPG, MVK,
CFAP298, CHERP, RBM8A, WARS1, GPS1, CPSF3, NOP56, EIF2B2, SMC4, SLU7, ALG1, USP5, PRPF38B, CNOT3, PPAN, SENP6, POLR2D, PRMT5, GMPPB, NUP93, XRCC6, WDR75, POLR3F, CDCA5, COPS8,
MMS19, RTCB, BANF1, PCID2, AFG3L2, NOC3L, RPL38, ACTR10, CPSF2, SASS6, EMC3, DHX33, KRR1, PRIM1, BOP1, VARS1, NGDN, POLR2J, SF3B1, ELP6, PIK3C3, DHDDS, MRTO4, RTTN, AFG2B,
CAPZB, EIF2B1, RBM39, HSPA5, PDCD11, NOC4L, PSMB6, PHAX, PPP1R7, TAMM41, SLC39A7, EPRS1, NUP85, UBA3, PLK4, ILF2, PSMC1, FDXR, HNF1B, RAC1, PSMD11, ATP6V0B, TBCD, RPS19, EXOSC4,
RPS24, KIF23, MCM7, TBCC, HNRNPC, PABPN1, GET3, RANGAP1, UFM1, SCFD1, COPZ1, SRP14, SSRP1, CHCHD4, RPS17, TRAPPC8, TOMM22, SNAPC5, POLR2C, CCT5, RPL26, WNK1, CENPW, CDC73, PSMB7,
IARS1, NOL9, CHMP2A, PSMC6, CDC37, ACTR6, PABPC1, SRSF1, CDC42, BRAT1, COPS2, RPP40, PREB, MARS1, EIF3E, INTS1, ELP5, ZC3H8, ZBTB11, TBCB, ELP3, RNMT, RNF8, SRSF11, TBC1D3H,
DNAJC11, RPLP0, HDAC3, RPL27A, POLR2H, PKMYT1, DDX21, ZBTB35, EIF2B3, SRSF10, LSM4, PRPF40A, NCAPH, GPN3, METTL14, PFDN6, HSPD1, UNC50, EXOSC6, TAF1C, RFT1, TPI1, RAD9A, BMS1, COG3,
HYOU1, TANGO6, RPS27A, SNRPD3, THOC7, SCD, RNPC3, TOMM40, CSTF1, JAZF1, SMG6, ACTR8, RPP14, TRAPPC5, SBNO1, RPL35, BUD23, RPS15, EFTUD2, NUS1, BUB1, INCENP, ZNHIT2, HNRNPH1, RPS8,
SRP9, PKM, WDR3, INTS15, SYMPK, RFC5, ANAPC1, MED22, MNAT1, URI1, DYNLL1, SNRNP25, RPS3, NMD3, LETM1, DDX42, PAX8, RARS1, SNRNP27, FARSA, ESS2, NAT10, ANAPC15, RPL36, CLTC,
PAK1IP1, MDN1, PDCD2, MBTPS1, CDC6, POLR1H, TRAPPC11, EIF5A, SNRPC, TFRC, CTR9, VPS28, YKT6, KRABD5, TSPYL5, KANSL3, SAP18, PSMD1, EBNA1BP2, RAB6A, POLE3, PFN1, CHTF8, TMA16, CMTR1,
PPP1R11, LSM6, RPF2, KAT8, DCAF15, FEN1, FOXD4, SNAP23, RPN1, CACTIN, CDC7, NXF1, ATP6V1C1, EEF1G, CENPK, CINP, HSPE1, DHPS, ALG2, GNL2, TOP1, RPS23, GRWD1, IPO11, SNF8,
BUB1B, PPARGC1B, CCND1, CTNNBL1, UBA5, EXOSC5, LCMT1, POLR2K, UBA52, CDT1, ZNF830, GARS1, CNIH4, H2BC11, GNB1L, IPO13, NUBP2, MAD2L1, DMAP1, HAUS4, NAE1, IARS2, GGNBP2, RPL15, LSM3,
SHQ1, LONP1, HINFP, KRI1, SEPSECS, NOL12, ANAPC13, GEMIN6, SPRTN, FERMT2, NUP43, GTF2H4, TSEN54, SNAPC3, CTPS1, RAD17, BYSL, HEATR1, NOP10, UPF1, C9orf78, MVD, SRRM1, SPDL1, RBM48,
SKIC8, SYF2, MIS18BP1, RRN3, TIMM9, VMA22, INTS14, CCNK, YJU2B, THOC1, SRP68, ZNF207, ADSL, RPTOR, ZMAT5, RTF2, TXNRD1, SUGP1, TAF6, PPP1R2, METTL3, MED17, SF3B2, IPO7, FAF2,
NUCLEOLIN, EXOSC10, NVL, TRAIP, WBP11, PGAM1, RPAP1, TKT, MFAP1, ACIN1, ICE2, TXNL4B, DOHH, DDX51, EEF1A1, WDR70, BANP, BRD4, RBBP8, TOE1, EIF6, CIAPIN1, HIRA, MIS12, URM1,
PPA1, CCNA2, NUP133, SLC7A1, RACGAP1, RPS7, SNUPN, ATP5F1D, EMC7, DDOST, RPS14, SETD1A, RPP30, OGDH, PPP1R10, POLR1E, PAM16, TRRAP, UTP20, LARS1, VPS51, PPIE, PSMG3, MED6, IK,
VPS41, RBBP4, TTC4, DCTN2, SRP72, MCM3AP, LSM5, AQP7, TRMT5, RRS1, ATP6V1E1, ALG14, PSMD2, LSM8, NCAPH2, TPT1, DNM1L, HAPSTR1, GMPS, PAXBP1, TBCA, SMC3, AP2M1, HNRNPU, EIF4G1,
RPA2, GRPEL1, TAF2, RBMXL1, DDX59, BORA, RBM19, LTV1, TMEM258, LSM10, FNTB, NSA2, PFDN1, MED26, SART3, AHCTF1, GOSR2, SNAPC4, CSTF3, SMC6, SART1, HNRNPL, NLE1, RRP15, PSMB1,
DNAJC9, EIF2B4, KIN, SPCS2, THOC5, TUBA1B, POLR2F, GPI, UBC, PLRG1, PSMC4, NAA15, DDX18, TPRKB, CDAN1, RPS5, TERF2, SPC25, ITGAV, DDX24, RPL23A, ADAT2, THG1L, PRPF4, YEATS4,
TEDC1, NOP9, ARFRP1, NCAPD3, TSEN2, SAP30BP, RPLP1, ANKRD20A2P, DIS3, TPX2, MED18, ROMO1, PMF1, GTF3A, EXOSC2, SNRNP70, ELP1, ELAC2, YARS2, VPS18, NDE1, DDX23, UBR4, SLC7A5, AP2S1,
MYBBP1A, JMJD6, NOL6, CDK11A, SUPT5H, CMPK1, SRFBP1, INTS5, GJA3, ZCRB1, PGM3, CRKL, PTPN11, ST20-MTHFS, TUBGCP3, TTI1, CD2BP2, ZNHIT3, ZBTB17, SEC61G, RMP64, CEP131, RIC1, TAF1B, DCTN6,
CSNK2B, SOCS3, NUP88, DDX20, NRBP1, PCYT1A, TPR, RMI1, PMPCB, MCM3, HJURP, KDM8, TIMM13, RTEL1, EFL1, ACTR2, PPIL4, ZC3H18, RFC4, PPP1CA, DPH1, ATR, EIF3D, POLR3C, OIP5,
RPS12, BCLAF1, MED9, GFPT1, NAPA, DSCC1, TLN1, CHCHD1, DNAJC8, TTF2, VRK1, ELOB, GEMIN4, DARS1, GTF2A1, NUBP1, TAF7, H2BC14, SLC2A1, CCDC174, GET4, BRF1, GABPA, SF3B6, ATP6V1H,
EP400, SUMO2, CHMP4B, EIF3M, PAF1, POLR3E, ATP6V1D, MAT2A, ZNHIT6, INTS7, VPS13D, TUBGCP4, NCAPG2, UBE2C, PRDX1, KATNB1, PGS1, SURF4, VPS33A, KTI12, AHCY, RPF1, TMED2, FDPS, IPO9,
GPHRA, PYROXD1, EIF4E, CDC40, SNRNP40, VAC14, GFER, ATF4, STIL, CEBPZ, LSG1, ERCC2, INTS8, GALP, DDX6, PPRC1, METAP1, STX5, SMG1, POLD2, PPIL1, VIRMA, PCF11, DDX11, RPL30,
NRF1, TMED10, EWSR1, CCT6A, GTF3C6, POT1, UQCRH, TAF8, MOCS3, SNRPB2, GNL3, SF3A3, TUBB4B, COG2, VPS54, GAK, STX18, TAF5, IFITM2, PRPF3, MPHOSPH10, USP37, EXOSC7, CNN2, RPS2,
H2BC13, PPIH, DNAAF10, SPRING1, MFN2, AQR, THOC3, XPO5, ABCF1, HMGN2, WDR25, GINS3, UPF2, GEMIN7, GTF2E2, ZNG1B, TUBGCP5, PSME1, SLC7A6OS, FADD, TGS1, TOMM20, CAND1, CFAP20, RPL36AL,
SFSWAP, USP39, VMP1, URB2, DHX16, CYCS, ESF1, ZNF559, XRN1, PTPA, ANAPC5, HAUS6, POLA2, FLII, PSMD12, KAT5, TP53RK, LSM11, ATP5F1E, NOP14, DCTN4, RFK, ETFB, PPP2CA, NHP2,
GTF3C2, YY1, ELP2, PLA2G10, UTP23, NUP155, WBP1L, TBC1D3B, HSD17B4, YAE1, EIF3F, TIMM29, FIP1L1, INTS2, PPP2R3C, UTP11, PNN, NUP160, EIF3H, ADAT3, GTF2E1, NUP98, TUBGCP6, TICAM2, UTP18,
TRA2B, PEX26, ATL2, OR5K2, TIMCC, NUP214, RPN2, RTRAF, PLEKHG3, PEX6, TRMT61A, PMVK, RPL34, EMC1, FTSJ3, STRAP, POP1, PWP1, NOL8, NSMCE1, EPN3, RPL6, HAUS8, ANAPC10, FAM25G,
PPIL2, RPS3A, SKP1, ALG1L1P, PTPN23, GPX4, NELFA, CCNH, FMC1-LUC7L2, DSN1, THOC6, TICRR, H3C15, HNRNPM, SMNDC1, CCDC86, NFYC, SREBF1, RBM17, CHORDC1, GBF1, TUBB8, ORC1, SOD2, NOLC1,
RPS27, DICER1, HSPE1-MOB4, PTK2, CCAR1, DNAJA3, TCOF1, INTS6, PI4KA, STEAP3, WDR33, GTF2H1, TOPBP1, NCAPD2, RRP9, SKA3, U2SURP, ZNF492, POLR3D, DHX9, GTF3C4, AK6, FAM32A, CHTF18, PEX10,
MED7, CTU2, TMED7, COG1, NDUFAB1, UBE2N, THAP11, EXOC3, PPY, PPP6C, AGAP6, CENPA, HSD17B12, SRRM2, ARGLU1, VMA12, HLA-C, OR7D4, UBE2G2, TNPO3, RPAP2, UTP3, ATMIN, UFD1, GTF2H2C,
NPAT, OR7A17, COG6, UTP25, HSCB, IFITM3, CNOT1, RCL1, NOB1, SMG5, MRPS21, EAF1, MYO1H, EEFSEC, NOL11, INO80B, TTC1, SYVN1, XRCC5, RPS21, SAMM50, TIPIN, TIMM22, POLR1F, EIF2B5,
UTP6, RIOK2, NOC2L, COASY, NFRKB, TARDBP, SEC16A, SET, ANLN, IMPDH2, YEATS2, ZNF236, SDC1, AURKA, RAB18, TBCE, KRT10, DLST, TTK, RIOK1, TIMM44, ARID3A, EIF4B, C19orf53, DCLRE1B,
PRDM10, TFIP11, SMARCB1, SPDYE1, MAD2L1BP, RPL17-C18orf32, GTF3C5, DDX27, KIF20A, GABPB1, EIF5B, FXN, ATRIP, SNIP1, RAD51, AFG2A, BRCA1, RPL7L1, DSCR4, AMBRA1, H2AC13, NAA20, CYB5B, E4F1, TERF1,
RPIA, CENPT, HYPK, PPP4R2, OR1D2, CEP192, LARP1, AKIRIN2, MAD2L2, EXOSC3, CUL2, PSMG2, OR2T3, BNIP1, RGPD6, GOLGA6A, SRF, NUDCD3, WSCD2, LPA, CADM4, HAMP, ZSCAN20, KANSL1, VPS52,
GTF2F1, RRP36, CDH2, RELB, BTBD9, MSTO1, MRE11, TRIP13, CDC26, POTEG, SURF6, CWF19L2, CHGA, CLASRP, NUP62, MED25, DDX19A, NBEAL1, TSG101, TRIP6, HOXD13, ACACA, CPSF6, EEF2KMT, NFYB,
SLC7A8, ELMO2, DR1, SUPV3L1, CENPE, COG4, VEZT, ACOX1, SMN2, SP1, CTAGE9, DYNC1LI2, PMM2, DCTN3, KPNA6, WDR46, MCMBP, SRSF6, LCE1C, DCTN1, WTAP, SPATA31A6, RPL29, UFC1, OR4E2,
TAF1A, CPNE7, VPS29, ENO1, PTPMT1, NAA25, MED19, RNPS1, H2AC12, INTS13, AAMP, METAP2, EXOC5, ALYREF, UGP2, PHF12, EIPR1, PNKP, DDX52, PDAP1, DOLK, SLC3A2, CHMP5, CSNK1A1, POLE4,
CWC27, PSMC2, OR1J1, HNRNPF, INS, CRIPTO, DHFR, MCRS1, CUL3, DNMT1, NOPCHAP1, RPSA, CHMP1A, DDX19B, CNOT9, BTF3, ZMYND8, HMGCR, VPS35, ZNF254, INO80, PFDN4, SLC38A1, SPCS3, KRTAP5-7,
FAM86B1, WDR4, GTF2F2, KIF14, ZNF574, SLC35B1, BARD1, ACTR5, SUCO, POP7, PYM1, CWC25, ZNF317, DDX39B, KLC2, LRRC37A3, PSMG1, HAUS3, TRAPPC13, RGP1, PPP2R2A, STK11, DDX5, WWTR1, DENR,
PDCL, WDR83, TMED8, FZR1, TNNT2, GSDMA, CCT7, ORC3, SRCAP, ZFP90, TACC3, RBAK-RBAKDN, YBX1, SLC25A10, MRPL33, DPH2, PDCD6, RTF1, NUDC, KIFC1, EIF1, MEPCE, MED10, MLST8, SRP19,
RNASEH2A, PPAN-P2RY11, PPP1CB, CEP43, SDHD, PSTK, NEK6, FUBP1, UFL1, UBXN4, CAMLG, SCNM1, USP8, OR1E2, EMC2, USF2, DPY19L2, STRN, ARPC4, NPEPPS, UBE2S, GTF3C1, ZCCHC9, OR1J4, MRPL4,
TMX2, RPL28, NBAS, CCDC12, ARMC5, TMEM184A, KLHL11, UPF3A, CENPP, BUD13, HSPA14, HSP90AB1, TSEN34, NUP205, WAC, SMARCE1, EEF1B2, TUBE1, LRRC37B, LENG8, THAP12, PDK2, LIN52, CTC1, HSF1,
BAK1, CEP55, RPL41, ZSWIM8, PC, MRPL27, POP4, UBE2L3, MOG, SDAD1, TUBB3, HNRNPA2B1, GTF2H3, SREK1, NPM1, HGS, LIN9, HEATR3, MED20, ZNF407, OR8D1, USH1G, ERCC3, ITGB7, TEDC2,
UBAP1, POLR1G, SLC35G6, TUBD1, INTS10, LSP1, EXOSC1, TELO2, PRRC2A, KRTAP4-2, PAPOLA, KCMF1, LCN10, ATP5F1C, ATP6V0D1, SCAF1, RBM28, NOTCH2NLA, STAT5A, OTOP1, TMEM82, RPAP3, POGZ, PIAS1, PIP5K1A,
NOP53, PFDN5, ANKRD11, TLX1NB, CTU1, PABPN1L, SDHC, CHLSN, ZNF335, ORC4, SIN3A, PRKRIP1, KIF2C, TUBA1A, SYT1, C1D, FLOT1, SSB, PIK3R4, CUL7, SPTSSA, GDA, SARS2, TSLIG1, NUP107,
CUL1, PSMD8, RRP7A, MED16, EXOSC9, EP300, TEN1, SRRM4, METTL1, TEX10, MRPL21, NKAPD1, PDE4DIP, BDP1, MYH9, CRAMP1, NUCB1, RNF14, FIG4, TAF1D, USP7, DERL2, FBXO5, AGAP5, NELFCD,
TPP2, GPR17, RHEB, ARRB1, CFL1, OR6F1, KCNC3, TNNT1, H2BC6, TAF10, RNF4, ASB4, MYADM, H2BC4, RPL35A, RNASEH2C, CPOX, COG8, DAXX, CFD, ZNF468, NEMF, DIMT1, VPS16, EXOC7,
CRLS1, STXBP1, GTF2H2, CLSPN, PPP2R5D, VPS72, ATP5MF, SRPRB, EAPP, ACOT12, SUGT1, SMC5, ODR4, GOLGA8K, ZFP36L1, PPM1E, VARS2, MRPL10, ICE1, STARD7, LINC03040, NUP54, C16orf86, LPAR1, ADSS2,
CPAP, GGTLC2, OR8A1, PSD4, ISG20L2, SLC39A5, H2AC6, KIF22, CBX1, TNFAIP2, OSTC, CBLL1, PEX5, ZNF253, PEX19, PISD, RABIF, USE1, NBPF3, PDPK1, MRPL12, KEAP1, RPP38, RNF40, DDTL,
RIPK3, PDCD7, MTF1, PELO, MRPS27, OR51E1, KRTAP9-4, HEMK2, SNRNP48, ERVW-1, H3-3A, SDHAF2, ZNF442, GAR1, CLDND1, PRAMEF17, ALG8, OR10Z1, CYS1, CHMP7, DPH6, TTI2, BCAS2, WDR36, GNPNAT1,
ARMC6, RAB10, CCDC59, VCPIP1, DEF8, SLC52A2, NAPG, TRMT6, ORC5, TM9SF3, LCE1B, HECTD1, CENPS, HS3ST6, GYS1, MRPL57, BHMT2, NUMBL, SCRN2, ELOC, CACNB3, ZNF763, PSMD9, TIAL1, BCAR1,
NOS1AP, ZNF816-ZNF321P, RHOQ, GNB2, COG7, RFFL, CXXC1, DHX35, CYC1, SCRT1, BTF3L4, EED, SLC25A3, ITGB5, ZC3H3, SUPT4H1, RCOR1, VPS53, FGF10, CENPH, TIPRL, NDUFB4, EMC6, EMC4, PXN,
FKBP3, PKN2, MARS2, EIF3J, PEX1, MGAT1, IYD, POU5F1B, TIMM23, MZT1, CCDC159, GPATCH1, CFDP1, SEPHS1, BRD2, RBM42, TARS2, H3-3B, RPS10, ANGEL1, RNF20, MRPL39, NUP35, SGPP1, GRAMD1A,
OLFML3, MRPL43, ZNF284, SDHB, EIF4G2, EDC4, CCDC144A, PRKRA, FNBP4, SPAG5, ALX3, ZNF24, SLC1A5, PARN, NUDT4, LINC03124, H2AX, PTCD3, AATF, RIF1, ABT1, NSMCE2, GPX5, SEC61B, TMEM170B,
PEX13, H2AC20, HSP90B1, PCDH1, CYB5R4, NUFIP1, CEP85, PPP1CC, C1QTNF4, OR2M3, H3C1, TADA3, SLC16A5, CYP2A13, KMT2D, SRPRA, DRAP1, ATG9A, C8orf44, STT3B, REV1, OGFR, TUBB1, POLRMT, 729574,
UFSP2, SLX9, MRPS23, ZFP69B, MRPL55, SLC38A7, MSRB1, OR4F4, NSMCE3, MRPL41, MED28, RUMY2, TMEM41B, UCHL5, CTBP2, WDR26, PDCD5, AARS2, LRRC15, TOR2A, YTHDC1, MIPEP, GEMIN2, H2BC10, DDA1,
HMMR
